NAB2
Homo sapiens, CM4AI KOLF21J CRISPRi Gene Perturbation Atlas, Harmonizome

Up-regulated genes (256):
SMIM28, RTBDN, PAX6, NFILZ, CASQ1, SULT2A1, PDCL2, SMARCAL1, OPRL1, NCR3, CLDN34, IREB2, MINDY4B, LRP11, CYP2F1, TOMM20L, UTS2R, COXFA4L3, IGF2, ELFN2, MOV10L1, FLI1, SYBU, ITIH6, CWC25,
RNGTT, CALHM5, AIPL1, HSD11B1, GALNT9, TMIE, ST8SIA4, TBX5, PNRC1, RIN1, CSTA, PRKAB1, MAPK11, PPP1R14B, ENDOD1, DHRS9, WASF3, TMPRSS4, AKR7A3, TLX2, NLRP1, DYNLRB2, ZNF843, NXPE3, RGCC,
GPR179, CMPK2, GAD2, KRT86, ZMYND19, PLA2G6, SCGN, PLEKHG7, PLAAT5, MICA, ABCC11, CYP3A4, PVALEF, ZNF474, CD79A, PCDHA5, FOXC1, CACNA2D4, KIF12, KLK3, SLC66A1, LPO, SDHAF3, SLC17A6, OR52E5,
RNF113B, PZP, COX7A1, GLRA3, TOP3B, PCDHGA3, SPTBN5, PEAR1, CCR9, DGAT2, ITPKA, TGM6, C1orf146, CCDC83, SLC5A9, BZW1, TMEM139, AQP7, CARD9, SGCG, MAGEB2, SEPTIN2, TDO2, PRND, SLC24A5,
GARIN6, AJM1, GOLGA7B, FPGS, IDI2, SYCP2L, PNMA8B, GATA4, OR56B1, NUP153, SWSAP1, SAMD9, SLC66A3, SKOR1, SMIM40, DCAF8L2, MAB21L2, CLDN9, CAMK2B, ADAM21, MC5R, DTNB, FCRL5, FOXG1, TRAF5,
FBXL8, SQOR, DUXB, IL10, LY96, CASS4, ZNF358, TEX38, ENTREP3, LRRC36, PRDM1, SVOP, CD27, PLIN2, GCM2, PMP22, RTN4RL2, NPHS2, CST9, PRR23A, POTEI, ITGAM, SIGLECL1, GCGR, TAS2R43,
EZHIP, TMEM229A, HSF2, TBX2, FAM163A, ITGB7, CADM1, TMPRSS7, FRS3, ABCA4, SLC17A3, VCX3B, CFAP97, TEKTIP1, FZD9, MYOZ2, CDKN2D, TTC9B, ZNF37A, GAL, RBM15B, TMEM216, OOSP3, DNAJC5G, DUSP16,
SLC25A42, SPATA17, CDK2AP2, MAS1, STX4, ITGA8, ZNF677, ERVV-2, ASPA, OOSP1, EIF2S3B, CCDC170, C8orf48, PTGER1, KCNS1, ASAH2, COPZ2, C10orf105, RAX2, FBLN2, ARHGDIA, DYNLT4, RNF39, LRRN4CL, KCNF1,
PLN, ADAMTSL2, MSMP, SCN4A, EBP, PIGV, PRM1, OR51B5, AZIN2, CDH17, FOXN4, UBQLNL, ISM2, CD22, INSM2, UPB1, WFDC8, SLC16A1, DCAF12L1, FAM149A, HMX3, CLCNKA, FOLR1, SLC52A1, P2RY13,
RSPH4A, ANKRD62, S100B, CPLANE2, LHX2, DBH, ADIPOR2, TACR2, LAPTM5, CHRM1, NKX2-5, RCSD1, AKAP10, C1QTNF6, CBS, PTP4A3, TEX19, CYS1, FAM177B, FSTL3, TFAP2B, SEC23B, HNF4A, PLA2G4D, KCNK15,
DIXDC1, TTLL3, SFXN3, MIP, ZNF648, CLEC18A
